Organism: Homo sapiens
Source: Harmonizome dataset LINCS L1000 CMAP Signatures of Differentially Expressed Genes for Small Molecules
Set type: small molecule perturbation
Association: gene-small molecule associations by differential expression of gene following small molecule perturbation
Measurement: gene expression by L1000 assay

Increased expression (41):
- 1060P11.3
- AFF1 (ALF transcription elongation factor 1)
- ALDH1A2 (aldehyde dehydrogenase 1 family member A2)
- BASP1 (brain abundant membrane attached signal protein 1)
- CADM1 (cell adhesion molecule 1)
- CASP10 (caspase 10)
- CAV1 (caveolin 1)
- CAVIN1 (caveolae associated protein 1)
- CFI (complement factor I)
- CLEC2B (C-type lectin domain family 2 member B)
- COBL (cordon-bleu WH2 repeat protein)
- CSGALNACT1 (chondroitin sulfate N-acetylgalactosaminyltransferase 1)
- CYP1B1 (cytochrome P450 family 1 subfamily B member 1)
- DAPK1 (death associated protein kinase 1)
- DDX3Y (DEAD-box helicase 3 Y-linked)
- EIF1AY (eukaryotic translation initiation factor 1A Y-linked)
- EMP1 (epithelial membrane protein 1)
- FGB (fibrinogen beta chain)
- GABPB1 (GA binding protein transcription factor subunit beta 1)
- HMG20B (high mobility group 20B)
- IGFBP1 (insulin like growth factor binding protein 1)
- IGFBP5 (insulin like growth factor binding protein 5)
- LAPTM4B (lysosomal protein transmembrane 4 beta)
- LOX (lysyl oxidase)
- MAP4K4 (mitogen-activated protein kinase kinase kinase kinase 4)
- MATN2 (matrilin 2)
- MT1E (metallothionein 1E)
- MTUS1 (microtubule associated scaffold protein 1)
- NES (nestin)
- NMB (neuromedin B)
- P4HTM (prolyl 4-hydroxylase, transmembrane)
- PLAAT3 (phospholipase A and acyltransferase 3)
- PNP (purine nucleoside phosphorylase)
- PTGS1 (prostaglandin-endoperoxide synthase 1)
- SPAG4 (sperm associated antigen 4)
- SUB1 (SUB1 regulator of transcription)
- TFPI (tissue factor pathway inhibitor)
- TMEM140 (transmembrane protein 140)
- TMSB15A (thymosin beta 15A)
- TNFSF10 (TNF superfamily member 10)
- TRIM2 (tripartite motif containing 2)

Decreased expression (43):
SLC38A1 ANXA6 TNNT1 CA1 PTPRC PLCB4 VDAC1 MME KLF6 NDRG2 CXCL12 MMP9 CD24 TNFRSF11B SET SCGB2A1 MS4A1 G0S2 ENO1 HSPD1 SLC39A8 SQOR AMIGO2 RPL37A XIST
TFRC SLC5A6 CXCL9 MMP3 MPO DCUN1D4 S100P CST7 STAR DKK3 HSPH1 PIK3R1 PDIA6 CYP4B1 CEACAM6 IL7R DACT1 GOLGA8A

Gene list: BRD-K68407802_KIN001-055_A375_24_h_0.04_um
